# Psap KO mouse GSE8307 sample 2491

Organism: Mus musculus
Source: Enrichr library Gene Perturbations from GEO
Set type: genes differentially expressed after knockdown, knockout, mutation or overexpression of the named gene
Resource: http://www.ncbi.nlm.nih.gov/geo/

Up-regulated or higher (328):
Ralyl, Usp22, Cep19, Scg5, B830032F12, Vps29, Hmgcs1, Tmsb4x, Camkv, Vdac3, 2410004B18Rik, Cnbp, Tubb2b, Psd, Morf4l2, Inpp5f, Dner, Polr2g, Emc2, Uqcrb, H3f3b, Dlg4, Trappc6b, Idh1, Hnrnpk,
Pcyox1, Gdap1, Rbbp4, Rab11a, Wtap, Pgm2l1, Psma5, C1qbp, Atp6v1c1, Cnot7, Fabp7, Prnp, Prdx1, Rab10, Gng3, Ptges3, LOC100503721, Vbp1, Ap1s1, Bex2, Dnaja1, Matr3, Atp5pf, Bhlhe22, Chgb,
Ttr, Hars1, Cfdp1, Bex3, Rps23, Npm1, Tspyl4, Tomm20, Slc25a4, Cyrib, Apoo, Pfn2, Rtn4, Slc12a5, Nsfl1c, Cd24a, Asah1, Dynll2, Snx17, Actr2, H2az1, Smim48, Spin1, Hprt1, Ube2d3,
Gm2897, Mob4, Tmem181b-ps, Rtn1, Srp19, Acat1, Gm19579, Tubb2a, Hmgb1, Rpl11, Ppia, Hbb-b1, Arxes2, Isca1, Pgap4, Arl3, Eif1, Nap1l3, Rps27a, Fnbp1l, Adgrb3, Stmn2, Gnai1, Gm5526, Cct6a,
Actb, Gm6788, Tceal9, Hsbp1, Atp1b1, Eif4a2, Pgrmc1, Oaz1, Pcna, Gprasp2, Bnip3, Gm10268, Tubb3, Mrpl12, Atp6v1a, Vps35, Zcchc12, Ndrg4, Camk2n2, Dstn, Stx7, H3f5, Mff, Iqschfp, Ywhaq,
Atp6ap2, Golm2, GM19420, Atp5mf, Atp5mc3, Serinc1, Rheb, Morf4l1, Dek, Rpl5, Atp5f1c, Atp5mj, AK010878, Rprm, Cnrip1, Nme1, Slc30a9, Grm3, Selenow, Cmas, Caln1, Klhl9, Nap1l2, AY036118, Snap47,
Cmpk1, Rac3, Atp5pb, Gm3373, Atp6v0c, GM19558, Canx, Ube2e1, Noazfp, Tmx4, 2310061I04Rik, Qdpr, Ndfip1, Ran, Psmd14, Pcdh8, Skp1, Rpl12, Cox5a, Set, Eif3e, Sertad4b, Tubb2a-ps2, Ahi1, Rpl22l1,
Ywhae, Arxes1, Fam81a, Morf4l1-ps1, Gpm6a, LOC100047604, Mcts1, Stmn4, Taf9-ps, Crmp1, Ftl2-ps, Igip, Sptssa, Atp6ap1, Eif2s3x, Tmem126a, Timm10, Nr2f1, Pebp1, Stmn3, Ndn, Dnajb9, Apc, Higd1a, Tusc3,
Nkiras1, Ppp2ca, Mapre2, Plcxd2, Azin1, AW549877, 9630010G10Rik, Rpl17-ps9, Nrep, Ywhaz, Gm13363, Mdh2, Fkbp1b, Tbca, 2900097C17RIK, Pcnp, Celf4, Coxfa4, Enc1, Zbtb18, C78339, Hnrnpab, Arl6ip5, Negr1, Pkia,
Lamtor1, Tmed9, Vapa, Psma4, Snca, Nsg1, Apex1, Spryd7, Pabpn1, Dnajb6, Zcchc18, GM3601, Dync1i1, Dynlt3, Calm2, Nnat, Eid1, Calb2, Srp14, Paip2, Ssr3, Fxyd6, Trir, LOC630855, Uchl1,
Cetn3, Gm13430, Gcsh, Serpine2, Eif1b, Rbbp7, Tbcb, Clta, Shtn1, Dusp26, Sumo2, Amd1, Ftl1, Tmem178b, Yaf2, Rgs17, Jpt1, Arl6, Rpl15, Fus, Stk25, Actg1, Hmgn3, Zranb2, Rpl7a,
Ndufc2, Snx16, Efhd2, Eef1e1, Slc4a10, Ndufv2, Rpl31-ps17, Hmgn1, Rps13, Cbx3, Tuba1a, Cyb5a, Hint1, Psmb7, Dvl1, LOC100504949, RAB1, Srsf5, Ndufc1, Calm1, Nap1l5, Snrnp27, Stmn1, Purg, Cacybp,
Lamtor3, Meg3, Ptma, Rab5a, Marchf6, Selenop, Tecr, Vstm2a, Arl6ip1, Gng10, Chl1, Bhlhb9, Eif4a1, Sub1, Emc4, Synpr, Rpl23, Hpf1, Nsg2, Lrp11, Dmxl2, Sybu, Spock1, Btbd10, Cox6c,
Eif3f, Cntn1, Fkbp3

Down-regulated or lower (272):
Lasp1, Tspan7, App, Cox4i1, Mgll, Rtl8a, Stxbp1, Tmcc2, Strn4, Kif1a, Prpf8, Rps18-ps6, Ndufa3, Ank2, Rtn3, Plpp3, Brd2, Arhgdia, Spock2, Psmd3, Npdc1, Slco1c1, Fxyd7, Ccni, Rps10,
Ampd2, Eef1a2, P4hb, Sptbn2, Pcdhga10, BC048546, Iqsec3, Aco2, Rps27rt, Olig1, BC094435, Cd81, Scaf1, Sirt2, Nrsn1, Wdr1, Smarcd3, Dbn1, Htra1, Ndufa12, Nme2, Rap1gds1, Sparcl1, Ndufa7, Atp1a3,
Rpl8, Trf, Rps26, Gm8894, Slc17a7, Adgrl1, Nrgn, Rplp0, Pld3, Qrich1, Rpl35, Got1, Septin5, Tle5, Ncan, Ssbp4, Nefl, Scg3, Ntsr2, Bcan, Cct7, Get3, Rpl37a, Aldoa, Atp5pd,
Tmbim6, Nlgn2, Rps20, Cend1, LOC100503055, 2310022B05Rik, Cplx2, Vamp2, Cs, Podxl2, Capns1, Camk2a, Rpl13a, Dennd5a, Rack1, Basp1, Gm4076, Zfp365, Gnl1, Scd1, Eno1b, Cacnb3, Aldoc, Clip3, Glud1,
Rpl32, Ei24, Atp1a2, Fau, Eef2, Kifc2, D430019H16Rik, Eif3i, Epb41l1, Dynlrb1, Mbp, Mcf2l, Drap1, Pea15a, Ndufv3, Fez1, Ppib, Hpcal4, Prdx6, Ctxn1, Ctbp1, Ndufb9, Pabpc1, Vcp, Pllp,
Ubc, Arrb1, Cyfip2, Atp2b2, Rps3a1, Fyn, Mlf2, Ndufs2, Cfl1, Rph3a, Map1lc3a, Nckap1, Atp9a, Csf1r, Pltp, Ckb, Atp5f1e, Camta2, Aplp1, Ndrg3, Gde1, Rpl28, Pitpnm1, Jph4, Map1a,
Gpr37l1, Rps15, Pcbp2, Rpl3, Epn1, Phc1, Nherf1, Hba-a2, Hk1, Fabp5, Mag, Gsn, Rpl36, Plekhb1, Adcy1, Ctnnd2, Bsg, Kif5a, Rps16-ps2, Sqstm1, Bsn, Camk2b, Rps19, Ogdh, Rpl26,
Ank3, Rplp1, Ncdn, Plp1, Fgf13, Pla2g7, Gapdh, Rps5, Cdk5r2, Dap3, Sncb, Cldn11, Hsp90ab1, Prickle2, Pacs2, Gm10335, Cnih2, Map7d1, Rasl10b, Cspg5, Ndrg2, Hspa8, Slc25a23, Naa60, Snph,
Phgdh, Gltp, Palm, Rab5c, Shank3, Ndufb11, Bcas1, Ndufa13, Prkcg, Uqcc2, Pfkm, Gabarap, Pde2a, Nsmf, Mlc1, Pcsk1n, Rpl27, Adgrb2, Clu, Ina, Cap1, Taldo1, Trp53inp2, Grik5, Abhd17a,
Vgf, Apoe, Tubb4a, Ckmt1, Thy1, Gng7, Rnd2, Sparc, Eno2, Brsk1, Gm10709, Nuak1, Rps11, Psap, Actn4, Clstn1, Arpc4, Cep170b, Pkm, Gm12508, Mt3, Calr, Kcnj10, Rpl36a, Smarcc2,
Nr4a1, Ttyh1, Elob, Acsbg1, Rplp2, Rps14, Gm3150, Taf10, Mt1, Ablim3, Gpi1, Fbxl16, Arid1a, Rpl18a, Egr1, Cnp, Fads1, Rps24, Fbxo41, Sv2a, Mobp, Hdac5

Study: GSE8307
